Gene list: BRD-K43767732
Species: Homo sapiens
Database: Harmonizome dataset LINCS L1000 CMAP Chemical Perturbation Consensus Signatures
Set type: small molecule perturbation
Association: gene-small molecule associations by differential expression of gene following small molecule perturbation
Measurement: gene expression by L1000 assay

Increased expression (3):
- TUBB6 (tubulin beta 6 class V)
- COQ8A (coenzyme Q8A)
- STAP2 (signal transducing adaptor family member 2)

Decreased expression (3):
- SNAP25 (synaptosome associated protein 25)
- PFKL (phosphofructokinase, liver type)
- CDC25B (cell division cycle 25B)
